Organism: Homo sapiens
Source: Enrichr library Sciplex Drug Perturbation Signatures 2025
Set type: genes differentially expressed after treatment with a drug or compound
Resource: https://jaspar.elixir.no/

Up-regulated or higher (499):
AAK1, ABCA3, ABCC4, ABHD5, ABL1, ACER3, ACSL3, ACSS2, ACTR3B, ACTR3C, ADAM9, ADAMTS14, ADAMTS6, ADGRB3, ADGRE2, ADGRL1, ADNP, AEBP2, AFF1, AFF4, AHNAK, AIFM1, AIG1, AK3, AKAP8L,
ALG14, AP1S2, AP3D1, APOO, ARB2A, ARHGAP11B, ARHGAP18, ARHGAP24, ARHGAP28, ASAP1, ASCC3, ASXL2, ATG5, ATL2, ATM, ATP2B1, ATP8B2, B2M, BABAM2, BCAT1, BCL6, BCORL1, BCR, BICD1, BLVRB,
BMP2K, BPTF, BRAF, BRIP1, BTBD9, BTG1, CALCOCO2, CALN1, CALU, CAMKMT, CAMTA1, CANX, CAPZB, CARNMT1, CC2D1A, CCNY, CDC45, CDK11B, CDK5RAP2, CENPP, CEP85, CFAP161, CHD1, CHST11, CHSY1,
CKAP5, CLASP1, CLASP2, CLIC4, CLSTN1, CNNM2, CNOT10, CNST, CNTNAP2, COG5, COP1, COPB1, CPQ, CREB1, CRK, CSNK1G2, CTNNB1, CTSB, CTSD, CUX1, CYSTM1, DENND1A, DEPDC5, DHRS3, DMD,
DMXL1, DNAAF9, DNAJB6, DNHD1, DNM2, DOCK2, DOCK9, DPY19L4, DST, DYNC1I2, DYNC1LI1, ECSIT, EHBP1, EIF2AK1, EIF2AK3, EIF3A, EIF4B, EIF4G3, ELAPOR2, ELAVL1, EML2, EML4, ENSA, EPB41L1, ERC1,
ERICH1, ESRRB, ETF1, EXO1, EXOC5, EXOC6B, EXT1, FAF1, FAM13A, FAM184A, FAM193B, FBXL17, FBXL20, FBXO34, FBXW8, FLNA, FOXK1, FOXP1, FYN, GAB2, GABRG3, GALNT2, GALNT5, GANAB, GCLC,
GFOD1, GKAP1, GLYAT, GMEB1, GNB1L, GOLGA4, GPATCH8, GPC5, GPHN, GPR107, GRB10, GSE1, GTF2B, GTPBP2, GULP1, GXYLT2, HDAC8, HEATR5B, HEMGN, HERC4, HIC2, HIP1, HIPK1, HIRA, HM13,
HUWE1, IDH1, IDH2, IGSF1, IMMP2L, INPP5B, INTS6L, IP6K1, IQGAP2, IQSEC1, ITPR1, JARID2, KANTR, KATNBL1, KAZN, KCNQ5, KDELR1, KDM1A, KDM3B, KDM7A, KHDC4, KIDINS220, KIF13A, KIF1B, KIF5A,
KLF13, KLHL22, KLHL24, KMT2C, KMT2E, KRT18, KRTAP11-1, LAPTM4B, LARP1, LATS1, LDLRAD3, LIMD1, LIN52, LMBR1, LMTK2, LRCH3, LRP10, LRRC4B, LRRC61, LRRC7, LTBP1, LUC7L, MACO1, MAGI3, MAML1,
MAML2, MAN1A2, MAP2K5, MAPK1, MAPK8, MAPKAPK2, MARCHF6, MAST2, MBD5, MCEE, MCFD2, MCPH1, MECOM, MED15, MEF2A, MFSD12, MGAT5, MICU1, MINDY2, MINDY3, MKI67, MKLN1, MMP12, MOB3A, MPRIP,
MRPL45, MRTFA, MSI2, MTHFD1L, MYL4, MYO18B, N4BP2L2, NCALD, NCEH1, NCOA1, NDUFS8, NEB, NEBL, NEDD4, NEK8, NFIA, NFX1, NIBAN1, NOC2L, NPL, NR2F2, NSUN6, NUCB1, NUCB2, NUDCD3,
NUP107, NUP37, OGDH, ORAI2, OXNAD1, PBX1, PCBP2, PCDH9, PCDHB16, PDE8A, PDSS2, PEAK1, PFKP, PHF14, PHKB, PHTF2, PI4KA, PIK3CB, PIKFYVE, PKNOX1, PLCD1, PLCG2, PLD3, PLEKHA5, POC5,
POLR1A, POLR2A, PPARGC1B, PPIB, PPP1R12A, PPP1R12B, PPP1R9B, PPP6R2, PRAME, PRC1, PRELID2, PRKCA, PRKCB, PRKCI, PRPF8, PSMD5, PSMF1, PTH2R, PTK7, PTPRJ, PUM2, R3HDM1, R3HDM2, RAB1A, RAB5A,
RALGAPB, RANBP2, RAP1A, RAP1GDS1, RAPGEF1, RAPGEF2, RBBP6, RBFOX2, RBM28, RBM6, RCAN1, RELN, RERE, REV3L, RNASE1, RNF138, RNF216, RORA, RPRD1A, RPS21, RREB1, RSL1D1, RSRP1, RTN4, RUNDC1,
SAMD8, SAR1A, SATB2, SCAI, SEC24A, SEC31A, SEC63, SEPTIN6, SEPTIN9, SERPINA2, SFMBT2, SGMS1, SHPRH, SIL1, SIPA1L3, SIRAL2, SKIC3, SLC10A7, SLC13A3, SLC23A1, SLC25A42, SLC29A1, SLC35B4, SLC44A4, SLC44A5,
SLC7A11, SLX4IP, SMAD3, SMC6, SMG1, SND1, SNX29, SNX6, SNX9, SOAT1, SORBS1, SORCS1, SP3, SPIRE1, SRGAP2, SRRT, SS18, SSBP1, ST3GAL2, STAT3, STAT5B, STIL, STMN1, STRN, STX8,
SYNJ2, SYPL1, TACC1, TACC3, TAFA2, TANC2, TANGO2, TANK, TASP1, TAX1BP1, TBC1D2, TBC1D5, TBCD, TBL1X, TCEA1, TCF7L2, TGFBR1, THOC2, THUMPD2, TMCO1, TMED8, TMEM131, TMEM168, TMEM217, TNIK,
TNRC6B, TNRC6C, TOP6BL, TPGS2, TRA2A, TRAK1, TRAPPC9, TRIM37, TRNAU1AP, TRPS1, TSG101, TSPAN5, TTBK2, TTC17, TTC3, TUBA1B, TUSC3, TXNIP, TYW1B, UBA52, UBAP2, UBE2B, UBE2H, UBE2R2, UBE3C,
UBN2, UCK2, UNC13D, UNC5B, UQCRC2, URB1, URGCP, URI1, USP20, USP4, USP47, USP6NL, USPL1, VOPP1, VPS13D, VPS41, VPS53, VTI1A, WASL, WDFY2, WDFY3, WDPCP, WDR26, WDR44, WDR59,
WDR70, WDTC1, WNT5B, WWOX, XRRA1, YIPF4, YME1L1, YPEL1, ZC3HAV1, ZCCHC7, ZFAND3, ZFR, ZKSCAN1, ZMIZ1, ZNF146, ZNF429, ZNF609, ZNF623, ZNF655, ZRANB3, ZSCAN5A, ZSWIM6, ZYG11A, ZZZ3

Down-regulated or lower (499):
AATF, ABL2, ACACA, ACOT9, ACTN1, ACTN4, ADAMTS3, ADGRV1, AFG2A, AK1, AKAP9, ALDH1A2, AMBRA1, ANGPT1, ANK1, ANKFY1, ANKRD11, ANKRD13A, ANKRD17, ANLN, ANP32B, ANTXR2, AOPEP, API5, ARFGEF1,
ARFGEF2, ARHGAP15, ARHGAP21, ARHGAP6, ARID1B, ARPC5L, ASH2L, ATAD2, ATAD5, ATF5, ATF7IP2, ATG13, ATG7, ATP6V1E1, ATXN2, ATXN7L1, BAZ1B, BCL2L1, BCL2L12, BRD2, BRD4, BRD9, BTBD7, BUB1B, CAB39,
CARD11, CASP8AP2, CCDC138, CCDC88A, CCND3, CCT3, CD46, CD81, CDK6, CENPC, CENPK, CEP85L, CERT1, CFAP251, CHD4, CLIP1, CNKSR3, CNOT1, COASY, COMMD10, COMT, CORO2A, COX7A2, COX8A, CPSF7,
CREBBP, CSPP1, CWC27, CXXC5, DDHD2, DDX39B, DEK, DIAPH1, DIP2B, DLG1, DLGAP3, DNAAF5, DNAJA3, DNAJC8, DNMT1, DOCK8, DRC8, DROSHA, DSCAM, DSTYK, DUS2, DUSP16, ECPAS, EEA1, EFTUD2,
EGLN1, EIF1, EIF2S3, EIF3I, EIF3J, EIF4EBP1, EIF4G1, EIF5AL1, ELOA, ELOVL5, ENO1, ENOSF1, ENPP3, EPC1, EPRS1, ERI3, ERP44, ETFA, EVI5, EXOC6, EYA3, EZH2, FAM120A, FAM13B, FANCD2,
FARS2, FASN, FBXO42, FBXW11, FGF13, FHIT, FIRRM, FNBP4, FNDC3B, FOXJ3, FRYL, FYB1, GAD1, GAPDH, GATAD2B, GBE1, GDNF, GFM1, GFM2, GIGYF2, GLUL, GNA11, GNAQ, GNB1, GNGT1,
GON4L, GPAT3, GPBP1L1, GRAP2, GRB2, GRID1, GSPT1, GTF2I, H3-3B, HBG1, HBG2, HBZ, HEATR1, HELZ, HERC2, HIVEP1, HMGA1, HMGB1, HNRNPA1, HNRNPLL, HOMER1, HPCAL1, HSP90AA1, HSP90AB1, HSPA8,
HSPA9, HSPD1, HSPG2, IGF2BP1, IGF2BP3, ILRUN, IMMP1L, INTS10, INTS7, IPO5, IPO7, ISYNA1, ITFG1, ITGA5, ITGB3BP, JMJD1C, JPT1, KAT6A, KCNH2, KDM1B, KDM4B, KDM5B, KHDRBS1, KIF20B, KIF2A,
KIF2C, KLHDC10, KLHDC4, KLHL27, KMT5B, KPNA6, KRT19, LARP1B, LARP4B, LARS2, LCLAT1, LDHB, LIN28B, LRBA, LRP6, LRRFIP2, LUZP1, MAP2K1, MAP4K4, MAU2, MBD4, MBNL1, MDH2, MED12, MEF2C,
METTL16, MFN2, MIA3, MLXIP, MND1, MOB3B, MPHOSPH9, MRPL1, MRPL13, MRPS18B, MRPS25, MRPS27, MSN, MTCL2, MTFR1, MTPN, MTREX, MUSK, MYO16, MYO1E, NACC1, NAP1L1, NASP, NCOA4, NCOR1,
NDC1, NEK1, NEMP1, NFATC3, NFE2L2, NFRKB, NGLY1, NIPBL, NIPSNAP2, NOL9, NR2F6, NSD1, NUBPL, NUDT3, NUFIP2, NUP133, NUP153, NUP155, NUP160, NUSAP1, P2RX1, PAFAH1B1, PAIP1, PAIP2, PCM1,
PCMT1, PCSK7, PDCD6IP, PDE7A, PDS5A, PFN1, PHC3, PIBF1, PKN2, PLCL1, PLEKHB2, PLIN3, POGZ, POLE2, POLH, POLK, POU2F1, PPIP5K2, PPM1G, PPP1CC, PPP2R2A, PPP2R5C, PPP4R1, PRDX5, PRKCSH,
PRKDC, PROC, PRP4K, PRPF38B, PRRC2C, PSMA1, PSMA7, PTBP3, PTK2B, PTMA, PTP4A2, PTPN1, PTPN7, PUM1, PUS7, PUS7L, RAB10, RAB2A, RAB31, RAB3GAP1, RABEP1, RABEPK, RACK1, RAD51B, RANBP9,
RANGAP1, RASSF3, RB1, RBBP4, RCC1, RCOR1, REDIC1, REV1, RFWD3, RHAG, RHOH, RICTOR, RNF11, RNF115, RNGTT, RPL12, RPL13A, RPL23, RPL28, RPL30, RPL34, RPL37, RPL39, RPLP1, RPLP2,
RPS12, RPS13, RPS18, RPS2, RPS27A, RPS3, RPS5, RPS6KB1, RPS7, RRM1, RSF1, RSRC1, SACK1H, SAMSN1, SCN9A, SDHB, SEC11A, SELENOI, SEMA4B, SENP5, SEPTIN7, SERGEF, SETD5, SETX, SFPQ,
SFSWAP, SIPA1L1, SLC19A1, SLC25A15, SLC25A21, SLC25A25, SLC2A3, SLC39A10, SLC6A8, SLC7A5, SLC9A2, SLCO2B1, SMARCAD1, SMARCC1, SMCHD1, SNRNP200, SNX3, SON, SOS1, SPAG9, SPIDR, SPPL3, SRPK2, SRRM1, SRRM2,
SRSF11, SSH2, STAG2, STAT5A, STAU1, STIP1, STRBP, STXBP5, SUMF1, SUSD6, TAF2, TAF3, TANGO6, TAOK1, TAPBP, TBC1D4, TBL1XR1, TCF3, TCP1, TENT4A, TFB1M, TFCP2, TFDP1, TFRC, TGFB1,
THUMPD3, TIMELESS, TMEM135, TMEM161B, TMEM209, TMEM39B, TMEM87A, TMOD3, TNFRSF1B, TNPO2, TOP3A, TOR1AIP2, TP53BP1, TPI1, TPM3, TPM4, TPR, TRAFD1, TRAPPC10, TRMU, TRPM7, TRUB2, TTC28, TTC7B, TUBB,
TUBD1, TULP4, TXN2, TXNRD1, TYK2, TYW1, UBA6, UBAC2, UBE2D3, UBE2L3, UBE2Z, UBL4A, UBP1, UBR3, UBR4, UBXN7, USP15, USP32, USP34, USP37, VCF1, VCL, VIM, VIRMA, VKORC1L1,
WASF2, WDR36, WNK1, WSB1, WSB2, WWC2, WWP2, XKR3, XPC, XRCC2, XRCC6, YES1, YLPM1, YWHAE, YWHAQ, ZBTB11, ZEB2, ZFC3H1, ZFPM2, ZFYVE16, ZMYND8, ZNF175, ZNF451, ZNF654

Gene list: K562 TAZEMETOSTAT 10UM 24H
